# CPC013 MCF7 24H-d5816-10.0

Organism: Homo sapiens
Source: Enrichr library LINCS L1000 Chem Pert
Set type: genes differentially expressed after treatment with a drug or compound
Resource: https://clue.io/

Up-regulated or higher (37):
- HEG1 (heart development protein with EGF like domains 1)
- CA14 (carbonic anhydrase 14)
- ELOVL6 (ELOVL fatty acid elongase 6)
- ABCC3 (ATP binding cassette subfamily C member 3)
- RAD50 (RAD50 double strand break repair protein)
- AK2 (adenylate kinase 2)
- ART1 (ADP-ribosyltransferase 1)
- ASPN (asporin)
- CHD4 (chromodomain helicase DNA binding protein 4)
- MELK (maternal embryonic leucine zipper kinase)
- INVS (inversin)
- GHR (growth hormone receptor)
- PTK2B (protein tyrosine kinase 2 beta)
- CCDC144A (coiled-coil domain containing 144A)
- APOE (apolipoprotein E)
- APEH (acylaminoacyl-peptide hydrolase)
- DUSP22 (dual specificity phosphatase 22)
- PXMP2 (peroxisomal membrane protein 2)
- C6orf15 (chromosome 6 open reading frame 15)
- BTN3A2 (butyrophilin subfamily 3 member A2)
- NR1H2 (nuclear receptor subfamily 1 group H member 2)
- DGCR6L (DiGeorge syndrome critical region gene 6 like)
- PSRC1 (proline and serine rich coiled-coil 1)
- CHRNA2 (cholinergic receptor nicotinic alpha 2 subunit)
- DCAF6 (DDB1 and CUL4 associated factor 6)
- ANK1 (ankyrin 1)
- BMAL1 (basic helix-loop-helix ARNT like 1)
- ADCY9 (adenylate cyclase 9)
- USP14 (ubiquitin specific peptidase 14)
- ASMT (acetylserotonin O-methyltransferase)
- ADH5 (alcohol dehydrogenase 5 (class III), chi polypeptide)
- CCND2 (cyclin D2)
- ELP4 (elongator acetyltransferase complex subunit 4)
- RPAP1 (RNA polymerase II associated protein 1)
- PLS1 (plastin 1)
- CARMIL1 (capping protein regulator and myosin 1 linker 1)
- FRS2 (fibroblast growth factor receptor substrate 2)

Down-regulated or lower (17):
- ARL2BP (ARF like GTPase 2 binding protein)
- BABAM2 (BRISC and BRCA1 A complex member 2)
- CDH4 (cadherin 4)
- EED (embryonic ectoderm development)
- EIF4EBP1 (eukaryotic translation initiation factor 4E binding protein 1)
- EPHA3 (EPH receptor A3)
- FXYD3 (FXYD domain containing ion transport regulator 3)
- GABRG2 (gamma-aminobutyric acid type A receptor subunit gamma2)
- GUCY1A2 (guanylate cyclase 1 soluble subunit alpha 2)
- HMGN2 (high mobility group nucleosomal binding domain 2)
- PAFAH1B3 (platelet activating factor acetylhydrolase 1b catalytic subunit 3)
- SATB1 (SATB homeobox 1)
- ST7 (suppression of tumorigenicity 7)
- TALDO1 (transaldolase 1)
- TANC2 (tetratricopeptide repeat, ankyrin repeat and coiled-coil containing 2)
- TFDP1 (transcription factor Dp-1)
- TGFBR2 (transforming growth factor beta receptor 2)
